Set: BRD-A19037878_trichostatin A_CORL23_6.0_h_10.0_um
Species: Homo sapiens
Database: Harmonizome dataset LINCS L1000 CMAP Signatures of Differentially Expressed Genes for Small Molecules
Set type: small molecule perturbation
Association: gene-small molecule associations by differential expression of gene following small molecule perturbation
Measurement: gene expression by L1000 assay

Increased expression (117):
- ICAM1 (intercellular adhesion molecule 1)
- WWC3 (WWC family member 3)
- SLC2A6 (solute carrier family 2 member 6)
- PTPN1 (protein tyrosine phosphatase non-receptor type 1)
- DDX3Y (DEAD-box helicase 3 Y-linked)
- LTA4H (leukotriene A4 hydrolase)
- GCH1 (GTP cyclohydrolase 1)
- METRN (meteorin, glial cell differentiation regulator)
- DNAJB1 (DnaJ heat shock protein family (Hsp40) member B1)
- ASAP3 (ArfGAP with SH3 domain, ankyrin repeat and PH domain 3)
- SLC1A1 (solute carrier family 1 member 1)
- C14orf132 (chromosome 14 open reading frame 132)
- ATP2B4 (ATPase plasma membrane Ca2+ transporting 4)
- TSPAN13 (tetraspanin 13)
- STXBP1 (syntaxin binding protein 1)
- AK1 (adenylate kinase 1)
- SLC4A4 (solute carrier family 4 member 4)
- KDELR3 (KDEL endoplasmic reticulum protein retention receptor 3)
- PEG10 (paternally expressed 10)
- PRAF2 (PRA1 domain family member 2)
- MIR22HG (MIR22 host gene)
- SERPINI1 (serpin family I member 1)
- CDKN1A (cyclin dependent kinase inhibitor 1A)
- CEBPA (CCAAT enhancer binding protein alpha)
- ID1 (inhibitor of DNA binding 1)
- WFS1 (wolframin ER transmembrane glycoprotein)
- CKB (creatine kinase B)
- CLIC3 (CLIC family member 3)
- CORO1A (coronin 1A)
- CSRP1 (cysteine and glycine rich protein 1)
- GPD1L (glycerol-3-phosphate dehydrogenase 1 like)
- MLF1 (myeloid leukemia factor 1)
- GATA2 (GATA binding protein 2)
- ATP6V1D (ATPase H+ transporting V1 subunit D)
- GOLGA7 (golgin A7)
- SRGN (serglycin)
- NPC2 (NPC intracellular cholesterol transporter 2)
- HMOX1 (heme oxygenase 1)
- SMYD3 (SET and MYND domain containing 3)
- ACOT7 (acyl-CoA thioesterase 7)
- GLRX (glutaredoxin)
- GNAI2 (G protein subunit alpha i2)
- BLVRA (biliverdin reductase A)
- STXBP2 (syntaxin binding protein 2)
- CTSA (cathepsin A)
- DHRS2 (dehydrogenase/reductase 2)
- KRT7 (keratin 7)
- PLCB3 (phospholipase C beta 3)
- ABAT (4-aminobutyrate aminotransferase)
- MPC1 (mitochondrial pyruvate carrier 1)
- PRSS3 (serine protease 3)
- PAPSS2 (3'-phosphoadenosine 5'-phosphosulfate synthase 2)
- GUK1 (guanylate kinase 1)
- FOSB (FosB proto-oncogene, AP-1 transcription factor subunit)
- PLA2G15 (phospholipase A2 group XV)
- ENPP1 (ectonucleotide pyrophosphatase/phosphodiesterase 1)
- TBPL1 (TATA-box binding protein like 1)
- NUPR1 (nuclear protein 1, transcriptional regulator)
- TST (thiosulfate sulfurtransferase)
- SPTSSA (serine palmitoyltransferase small subunit A)
- FKBP1A (FKBP prolyl isomerase 1A)
- CA2 (carbonic anhydrase 2)
- FABP4 (fatty acid binding protein 4)
- TNS1 (tensin 1)
- IFI6 (interferon alpha inducible protein 6)
- LRCH4 (leucine rich repeats and calponin homology domain containing 4)
- CDKN1C (cyclin dependent kinase inhibitor 1C)
- ITM2A (integral membrane protein 2A)
- ID3 (inhibitor of DNA binding 3)
- ID2 (inhibitor of DNA binding 2)
- PEG3 (paternally expressed 3)
- PRKCA (protein kinase C alpha)
- CA1 (carbonic anhydrase 1)
- SCPEP1 (serine carboxypeptidase 1)
- IGKC (immunoglobulin kappa constant)
- BNIP3L (BCL2 interacting protein 3 like)
- NHERF1 (NHERF family PDZ scaffold protein 1)
- NOSIP (nitric oxide synthase interacting protein)
- CCL5 (C-C motif chemokine ligand 5)
- MYO6 (myosin VI)
- CRLF1 (cytokine receptor like factor 1)
- ALDOC (aldolase, fructose-bisphosphate C)
- TSPAN7 (tetraspanin 7)
- IGFBP5 (insulin like growth factor binding protein 5)
- DLK1 (delta like non-canonical Notch ligand 1)
- CCND3 (cyclin D3)
- CYFIP2 (cytoplasmic FMR1 interacting protein 2)
- RAB11FIP1 (RAB11 family interacting protein 1)
- BSG (basigin (Ok blood group))
- SKIC8 (SKI8 subunit of superkiller complex)
- KCTD5 (potassium channel tetramerization domain containing 5)
- TIMP3 (TIMP metallopeptidase inhibitor 3)
- RAP1GAP (RAP1 GTPase activating protein)
- NDUFA2 (NADH:ubiquinone oxidoreductase subunit A2)
- TBX3 (T-box transcription factor 3)
- UNC13B (unc-13 homolog B)
- CITED2 (Cbp/p300 interacting transactivator with ED-rich tail 2)
- CTSZ (cathepsin Z)
- TKTL1 (transketolase like 1)
- H1-2 (H1.2 linker histone, cluster member)
- RAD9A (RAD9 checkpoint clamp component A)
- FN1 (fibronectin 1)
- 1060P11.3
- OAT (ornithine aminotransferase)
- FOXO4 (forkhead box O4)
- GADD45B (growth arrest and DNA damage inducible beta)
- SIK1 (salt inducible kinase 1)
- PTGDS (prostaglandin D2 synthase)
- PRKCZ (protein kinase C zeta)
- RPS6KA2 (ribosomal protein S6 kinase A2)
- GALNT10 (polypeptide N-acetylgalactosaminyltransferase 10)
- ANO10 (anoctamin 10)
- GSN (gelsolin)
- EPHX1 (epoxide hydrolase 1)
- VAT1 (vesicle amine transport 1)
- NRGN (neurogranin)
- SCML1 (Scm polycomb group protein like 1)

Decreased expression (89):
- ADAM28 (ADAM metallopeptidase domain 28)
- ADM (adrenomedullin)
- AGTR1 (angiotensin II receptor type 1)
- ALDH1A3 (aldehyde dehydrogenase 1 family member A3)
- ALDH3A1 (aldehyde dehydrogenase 3 family member A1)
- ANXA10 (annexin A10)
- AQP9 (aquaporin 9)
- ATF5 (activating transcription factor 5)
- CALB1 (calbindin 1)
- CASD1 (CAS1 domain sialic acid O acetyltransferase 1)
- CD200 (CD200 molecule)
- CDH6 (cadherin 6)
- CDKN1B (cyclin dependent kinase inhibitor 1B)
- CFI (complement factor I)
- CFLAR (CASP8 and FADD like apoptosis regulator)
- CNOT4 (CCR4-NOT transcription complex subunit 4)
- COG7 (component of oligomeric golgi complex 7)
- CTBP1 (C-terminal binding protein 1)
- CXCL14 (C-X-C motif chemokine ligand 14)
- CXCL8 (C-X-C motif chemokine ligand 8)
- CYTIP (cytohesin 1 interacting protein)
- DDIT4 (DNA damage inducible transcript 4)
- DIPK1A (divergent protein kinase domain 1A)
- DUSP4 (dual specificity phosphatase 4)
- EREG (epiregulin)
- FHL2 (four and a half LIM domains 2)
- FOSL1 (FOS like 1, AP-1 transcription factor subunit)
- GABPB1 (GA binding protein transcription factor subunit beta 1)
- GNL3L (G protein nucleolar 3 like)
- HEATR1 (HEAT repeat containing 1)
- HMGA2 (high mobility group AT-hook 2)
- HOXB2 (homeobox B2)
- IER3 (immediate early response 3)
- IFI16 (interferon gamma inducible protein 16)
- ITGB1BP1 (integrin subunit beta 1 binding protein 1)
- JADE2 (jade family PHD finger 2)
- KCNJ16 (potassium inwardly rectifying channel subfamily J member 16)
- KEAP1 (kelch like ECH associated protein 1)
- KLK10 (kallikrein related peptidase 10)
- KRT13 (keratin 13)
- KRT14 (keratin 14)
- KRT17 (keratin 17)
- KRT5 (keratin 5)
- KRT6A (keratin 6A)
- KRT6B (keratin 6B)
- LCN2 (lipocalin 2)
- LOC100505650
- LTF (lactotransferrin)
- MECOM (MDS1 and EVI1 complex locus)
- MET (MET proto-oncogene, receptor tyrosine kinase)
- MMP10 (matrix metallopeptidase 10)
- MSMB (microseminoprotein beta)
- NIBAN1 (niban apoptosis regulator 1)
- NRIP1 (nuclear receptor interacting protein 1)
- PCDH7 (protocadherin 7)
- PDZK1 (PDZ domain containing 1)
- PERP (p53 apoptosis effector related to PMP22)
- PHLDA1 (pleckstrin homology like domain family A member 1)
- PI3 (peptidase inhibitor 3)
- PLK2 (polo like kinase 2)
- PTHLH (parathyroid hormone like hormone)
- PTPRZ1 (protein tyrosine phosphatase receptor type Z1)
- S100A2 (S100 calcium binding protein A2)
- S100A7 (S100 calcium binding protein A7)
- SCGB2A1 (secretoglobin family 2A member 1)
- SERPINA1 (serpin family A member 1)
- SERPINB3 (serpin family B member 3)
- SERPINB5 (serpin family B member 5)
- SINHCAF (SIN3-HDAC complex associated factor)
- SLC2A5 (solute carrier family 2 member 5)
- SLC39A8 (solute carrier family 39 member 8)
- SLC7A11 (solute carrier family 7 member 11)
- SLCO4A1 (solute carrier organic anion transporter family member 4A1)
- SMAD3 (SMAD family member 3)
- SNRPE (small nuclear ribonucleoprotein polypeptide E)
- SPRR1A (small proline rich protein 1A)
- SPRR3 (small proline rich protein 3)
- SPRY2 (sprouty RTK signaling antagonist 2)
- SYNCRIP (synaptotagmin binding cytoplasmic RNA interacting protein)
- TF (transferrin)
- TFAP2A (transcription factor AP-2 alpha)
- THBS1 (thrombospondin 1)
- TLCD3A (TLC domain containing 3A)
- TM4SF1 (transmembrane 4 L six family member 1)
- TSEN2 (tRNA splicing endonuclease subunit 2)
- UPK1B (uroplakin 1B)
- YWHAE (tyrosine 3-monooxygenase/tryptophan 5-monooxygenase activation protein epsilon)
- ZHX2 (zinc fingers and homeoboxes 2)
- ZNF652 (zinc finger protein 652)
